# BRD4

Organism: Homo sapiens
Source: Harmonizome dataset CM4AI KOLF21J CRISPRi Gene Perturbation Atlas
Set type: gene perturbation
Association: gene-gene perturbation associations by differential expression of gene A following perturbation of gene B
Measurement: gene expression by RNA-seq

bromodomain containing 4. The protein encoded by this gene is homologous to the murine protein MCAP, which associates with chromosomes during mitosis, and to the human RING3 protein, a serine/threonine kinase. Each of these proteins contains two bromodomains, a conserved sequence motif which may be involved in chromatin targeting. This gene has been implicated as the chromosome 19 target of translocation t(15;19)(q13;p13.1), which defines an upper respiratory tract carcinoma in young people. Two alternatively spliced transcript variants have been described. [provided by RefSeq, Jul 2008] (NCBI Entrez Gene Database, 23476)

Increased expression (233):
TMEM212, CRISP2, GJB4, GJB1, ADH1C, PBOV1, LIM2, SPRR1B, SFTPB, GNAT1, TNFSF15, TM4SF20, TCHH, LAPTM5, SLC6A18, SOX1, GPR55, CELF3, TXNDC8, ADIPOQ, CELA3A, ZNF662, C1orf141, MS4A14, PMCH,
CCDC83, RNASE9, ABRA, PITX3, CLEC2A, GPD1, ICAM5, OR51I2, ARSH, LOC102724877, MAS1, TNS4, SMIM5, KCNE4, PRSS36, CYP21A2, ANKK1, LGI1, KRT77, MPO, GCSAML, SIX6, LRTM3, PLPP4, H1-6,
H2BC1, SELE, HAO1, MCHR1, ST6GALNAC2, SOHLH1, MYH1, GARIN1A, MAJIN, STPG3, CATSPERH, SCPPPQ1, SPMIP10, ZC3H11C, SPMAP2, PPIAP39, C4orf54, EZHIP, PEAK3, SPATA31C2, TAF9B, TMEM235, SLC22A25, CBLN3, FCER2,
GOLGA6L2, KLHL33, ACTL10, PVRIG, GRXCR1, HAPLN2, MIP, OR2L2, LY6K, GCSAM, F5, PCDHGC4, FGFBP1, OOSP1, SBSN, FOXI2, SPDYC, PRB1, TDRD10, ISL1, C16orf78, SEC14L3, ABCG8, PPP1R14D, KCNK4,
CYP26B1, LRCOL1, GCNT3, PDCD1LG2, VAV1, VAX2, SDS, OR9Q1, CDC20B, CTAGE15, TNN, KCNF1, CD5L, PRM1, SLC7A9, APOC2, MAB21L3, COX7B2, PRR23A, VWA3A, DUOX2, CRYBB2, C11orf96, LRRIQ3, FATE1,
IGLL1, SLC38A8, SUN3, ZPBP, HHIPL2, PCDHAC2, KRT17, HPGDS, EOMES, MEPE, LRRC74B, TRPM8, PTCRA, ATP6V0D2, CLEC18A, KCNH3, TRIM7, MMP1, SLITRK1, GPR17, ANGPTL6, SLC38A3, PRSS54, DMTN, AGR2,
SLC36A2, IFITM10, PF4V1, C5AR2, TECRL, ADAM18, ZBTB20, DDX49, GJD3, FBP2, FAM222B, XTBD1, SGPP1, BORCS6, PEX13, TOR1AIP2, BATF2, TBC1D13, EXOSC3, MTURN, MYOT, YIPF7, MOV10L1, TRAM2, CMKLR1,
TTBK1, ASCL3, MINDY2, WEE1, RMI2, CACNA1F, SLC5A11, MED7, REST, TRPV1, RREB1, CNRIP1, CD52, CLHC1, GP6, TSNAXIP1, LRRC15, FAM163B, ABCC11, SGTB, CASD1, SAMD14, NUP205, SLC35F4, HIPK2,
THOP1, CCDC28B, FIRRM, PTPDC1, PPP4R2, TRIT1, COL6A3, COLEC11, NEMP1, ATF6, FKRP, NDUFAF7, LGALS7B, MBLAC1, PRPF40A, MED12L, CRLS1, PMPCA, SRSF7, CMTM1, NBR1, CEBPB, GFUS, TMEM185A, SNTG1,
ZC3H18, PKD1L3, SCYL1, PCNX4, AGMO, CDC16, SERPINB6, RNF152

Decreased expression (113):
ZNF98, OTX1, POSTN, VCX3A, MMP19, CYP3A43, ANKRD2, PABPC1L2B, CMPK2, C9orf57, NPIPB7, CLEC6A, STARD6, LGALS4, F2, SCARA5, ADGRG1, RASSF10, SLC25A45, DUSP10, CCL5, PAX3, CCSER1, SLC9C2, HAS1,
DRP2, KCNK7, SERPINA5, CLDN14, CHRNA4, TEX19, DAW1, IRF8, CDHR4, DPRX, ACTL6A, CATSPERE, RPS6KC1, FANCL, LMOD1, C5orf58, PLEKHA2, HSD17B7, SP140L, CFAP141, PPA1, BCKDHB, VMA21, LHFPL3, SRP9,
SMTN, N4BP2L1, PMS2, ZNF624, SLIT3, MKI67, TMEM267, TANGO6, RAD9B, NRROS, CRYL1, EFEMP2, ARC, SPMIP2, ISY1, NAP1L3, TNFSF4, GABRD, DHX33, HJURP, SPATA32, GPT2, CCZ1, SBNO1, MBNL1,
CBLB, SLC25A3, RSPO4, PDE1C, RPL10, SCN7A, SEC14L5, RSRC2, NRG1, EPHA5, GPR68, KLHL34, CD8B, NCCRP1, H4C9, MAP3K9, MLIP, SPINDOC, RWDD1, AGER, SLC41A3, TMEM50A, EML5, PRPF4, CSTPP1,
EPB41L2, FRRS1L, RHBDL2, FHL2, P2RX4, LDB2, PDE8A, SCAMP1, TIMELESS, LRRC8D, TIMM17B, MRI1, NARS1
